Gene set: CPC001 PC3 24H-fluticasone propionate-10.0
Species: Homo sapiens
Database: Enrichr library LINCS L1000 Chem Pert
Set type: genes differentially expressed after treatment with a drug or compound
Resource: https://clue.io/

Up-regulated or higher (13):
- ADH5 (alcohol dehydrogenase 5 (class III), chi polypeptide)
- AMDHD2 (amidohydrolase domain containing 2)
- ATP2B1 (ATPase plasma membrane Ca2+ transporting 1)
- CYTH1 (cytohesin 1)
- EID1 (EP300 interacting inhibitor of differentiation 1)
- GOLGA1 (golgin A1)
- MISP (mitotic spindle positioning)
- NRG1 (neuregulin 1)
- PCM1 (pericentriolar material 1)
- PHC1 (polyhomeotic homolog 1)
- SMC3 (structural maintenance of chromosomes 3)
- SNX6 (sorting nexin 6)
- TRAF5 (TNF receptor associated factor 5)

Down-regulated or lower (19):
- ATN1 (atrophin 1)
- ANXA2P2 (annexin A2 pseudogene 2)
- MTERF3 (mitochondrial transcription termination factor 3)
- ACOX1 (acyl-CoA oxidase 1)
- HFE (homeostatic iron regulator)
- HNRNPH3 (heterogeneous nuclear ribonucleoprotein H3)
- EPHA3 (EPH receptor A3)
- OGT (O-linked N-acetylglucosamine (GlcNAc) transferase)
- CCND1 (cyclin D1)
- RAE1 (ribonucleic acid export 1)
- ANXA2P1 (annexin A2 pseudogene 1)
- DDR2 (discoidin domain receptor tyrosine kinase 2)
- NPY (neuropeptide Y)
- KRT5 (keratin 5)
- ATF1 (activating transcription factor 1)
- CLN8 (CLN8 transmembrane ER and ERGIC protein)
- H4C4 (H4 clustered histone 4)
- SLC5A6 (solute carrier family 5 member 6)
- CLDN18 (claudin 18)
